Set: FLT4 knockdown 96h PC3
Species: Homo sapiens
Database: Enrichr library L1000 Kinase and GPCR Perturbations
Set type: genes differentially expressed after knockdown, knockout, mutation or overexpression of the named gene
Resource: https://clue.io/

Up-regulated or higher (300):
WBP2, NPAS2, ITCH, OGFOD3, H2AP, MS4A5, RPL13, NDST2, EPM2A, SCAMP1, MRPL58, RNF2, CYB5R3, LYRM2, RAPGEF4, N4BP2L2-IT2, BCORL1, CYBB, KNL1, KDM8, PDZD7, OR2S2, HPSE, STXBP5L, APBA1,
GSDMB, PRKAB2, N4BP1, POU3F3, SPX, DIO3, MT1F, NOSIP, RPL24, KIF24, ZNF492, KDM5A, SSBP2, TESPA1, SEMA7A, TP63, SSUH2, UBAP2L, CACNG3, SNAPC3, IKZF2, SYN1, ITPKC, DCAF8, PDGFD,
TBC1D1, RYR3, WDR83OS, CDKN2A, KIR3DL1, PLCD1, ITGA10, NPVF, EIF2S2, GPN2, PLEKHA1, OR12D3, SATB1, POFUT2, GUF1, ENSA, TRIP11, ZNF500, KRT35, TPSD1, ALDOAP2, LIMS2, CHEK2, PLA2G2E, SRD5A3,
ABI3BP, YIPF6, TFE3, PRDM10, AP5Z1, OR6A2, TTI1, SNX13, PLSCR3, OBP2A, TFAP2A, OLAH, KCNA4, SLC52A1, CAMK2A, CASP10, FLJ11710, SECISBP2, MYT1, OR10J1, STUM, HDLBP, APBB2, TMEM143, GEM,
MLXIP, GBX1, ZNF518A, SERPINA3, LOC100131510, EP300, PRR15L, SNTG2, CCZ1, PAQR5, LINC00474, INSIG1, NEURL1, DCAF6, DNASE2, CCDC186, LIMS3, MICOS10P1, CDK17, IP6K1, MAGOH2P, DUSP21, THAP9, DRD4, DIDO1,
ZC3H12A, AIP, JCHAIN, ZMAT4, TCTA, SPP1, CRYBB2P1, TF, MTO1, SUSD5, IGKV4-1, VPS72, ERAL1, UBXN7, LYPD3, ZSCAN26, NOL12, ARL15, STEAP3, NDST1, SNCA, PIGK, RHOT1, MYOC, MEG3,
PDPN, NOS1, CSN2, SMAD7, IL3, PCDH11X, PHGDH, COG2, EPHA3, CDYL, RTN2, ZNF280A, TMEM238L, CINP, PDE6A, TRMT112, KCNQ2, OR1E1, ADORA3, BTRC, E4F1, LOC100170939, SQSTM1, PPP2R2D, CNTNAP2,
HAUS7, AGBL3, TMEM254, TBX19, TMPRSS5, MAGEB4, AKIP1, KLRF1, CBX8, SGSM2, MAP3K13, PRKAG2, GDPD3, MROH9, DENND1A, LAMTOR5, MYO7B, TMOD2, IDH3B, ANKRD13C-DT, RPL32, DNAJC13, ADAM30, TACC2, PTGIR,
ZNF205-AS1, TMEM242, MORC1, C1orf116, DRAP1, EMC7, ACKR2, PSG1, PROZ, ADISSP, KCNG1, TRAF3IP2, NFS1, HNRNPA3P1, CBLB, ARID3A, COQ7, WDR45, CSPG4, RFX3, OR2J3, PSMD9, TNNI3K, FAM13C, FAS,
MOGAT2, GPR50, SLC2A9, CDKL3, PPBPP2, KNOP1, CLCN6, OR52A1, PIK3C3, GTPBP1, SPAG1, CARD14, CCKAR, DNAJC28, PLXNB2, KCNA1, DENND2D, COPB2, HIPK2, DKFZP434C153, TIMM8A, APH1B, DEPDC5, GPR107, TAS2R16,
TBC1D22A, SEMA4A, TRPC4, WSCD2, ZNF839, AP3B2, GRIA1, NOVA2, CHD2, PKN2, PCDHB11, BICRA, EFS, ZNF224, GPR75, FOXD3, DAXX, BBS9, ATP2B3, KDM3A, YPEL1, CDC25B, FOXG1, SPAST, ART3,
CDKL2, SLC31A1, EEF1AKMT3, LINC00328, RBM26, VRK3, SUGP1, RBKS, SHOX, SLC6A13, OSTM1, CDON, ITPR2, KPNA6, PIP5K1C, SGCD, NPRL2, MATCAP2, GABRB3, NPY6RP, CA5B, BPI, GUCY1A2, STAG2, CADM1

Down-regulated or lower (300):
NGB, REM1, TIMM9, TACR3, SLC25A42, ZSCAN12, MAP2K6, BECN1, SNHG3, TFAM, GLB1, ASMT, FANCE, KLK15, DCAF13, IL4, MRM1, SUPT6H, CBR1, DUS4L, WDR76, EXOSC2, MSH3, CASP5, ESRRB,
TNFRSF4, PPY2P, PRDM16, IPO7, ABCA6, LILRA1, ZMYND10, MAPKAPK3, ARSF, RAE1, C2CD5, PPIA, ADGRB1, RPS24, TCL6, CDK13, ADAM18, ICMT, RNASEH1, INTS3, GIPR, SOX14, ACP1, DNAAF8, TCP11,
IRS4, GRIA4, BUB1, C3orf52, GOLGA1, H2AC18, KLK14, SEC14L3, RAB3D, TCTN1, RNPEPL1, SON, PGAM2, MTHFR, FGF8, ZBTB43, AHCYL1, ODF1, CCDC181, GHSR, FANCI, RIN3, CYP3A5, TAAR5, MALT1,
IPO8, CHAF1B, TEDC2, GABRG3, RFC2, CCNB2, DHRS7, HTR7, ZNF24, CCT8L2, FASTKD4, ATF6B, RRM1, ADAM19, OGG1, ITGAX, TSEN34, DRD3, TPRKB, METRN, PKD2L2, LPAL2, CLEC16A, RPS3, INTS7,
MAP1A, ASIC3, ABCG4, C2orf72, GNAT1, PSMC3IP, RFX1, SUV39H1, MCM3, SP140, CATSPERG, H4C13, DPYSL4, FNTB, NUDCD3, IL2, RPS18, RPP38, KIDINS220, KLHL1, SHH, ST8SIA2, AGRP, DNAI2, MAPK8,
SOCS3, ME2, BAD, CIC, LRCH4, MLL4, PITPNA, CDC45, ELP6, RPL13A, APAF1, LIG4, MYF6, RPS3A, IL5, LIMD1, SETD3, MLXIPL, SDAD1, LCE2B, ANK2, URB2, RPS2, GINS2, DBP,
MMP19, IL36RN, STAT5B, AKT2, KCNK7, TNP2, XYLB, CELA2A, DGCR6L, FAM120C, CD86, ATF7, THAP7, C22orf31, KIF25, MYH13, SFSWAP, ACRV1, TGM3, RPS28, RNF8, BRCA1, LAMA1, HLCS, GPR25,
UCP3, TCF25, EIF4H, BLCAP, LY6G5C, AK4, CCDC86, ZNF280B, NPDC1, SUCLG2, ANKRD7, PIWIL2, SCAF11, SLC34A1, TSC22D2, P2RX3, IQSEC1, RPS13, MAP2, NTAQ1, ADGRE1, HNRNPA0, MTUS2, TP53, PRKACG,
MAX, GUCA1B, TEDAR, FGF17, FUT5, PKNOX2, MTMR1, ADRA1B, PHF2, KCNV2, CALML4, IQCC, OSM, DZIP3, POLR2E, SLC19A3, CYP2W1, UBTD1, NPHP4, MTCL2, LOC79999, NBEAL2, TRIM28, ALOX12B, HRAS,
THAP3, LPO, FBXL5, PDCD1, PSMC3, C14ORF56, ANXA9, DLX4, TMEM50A, TP53AIP1, HEG1, BHMT2, TAF1, FAM153A, MRPS2, ORC6, GSDME, H4C6, MDC1, BRDT, GRTP1, TRAM2, NTN1, ARSD, LRCH1,
H2AX, SUV39H2, HKDC1, DCAF1, DEPDC1, SCT, CHD9, ACTR1B, CDX4, ZNF142, PCDHGA1, DDR1-DT, PTGER2, RPS10, TSPOAP1, LDHAL6B, DDR1, DNAJC7, LTC4S, L2HGDH, PIGP, ALKBH4, SPG21, ID2B, NDUFA3,
C2CD2L, ABCA7, GYPE, TTC38, KRT33A, ADPRH, KRTAP1-3, NPAS1, UTP14A, TMEM214, RPL23A, ASRGL1, CRB1, LEP, GRIK1, CCDC134, SH2D1A, F11, KLF17P1, H2BC3, FANCA, BRCC3, PRB4, PCNA, NEUROG1
